# EIF2AK3 knockdown 96h A549

Organism: Homo sapiens
Source: Enrichr library L1000 Kinase and GPCR Perturbations
Set type: genes differentially expressed after knockdown, knockout, mutation or overexpression of the named gene
Resource: https://clue.io/

Up-regulated or higher (300):
PRDM12, TULP1, PLA2R1, SLC6A11, FLJ11292, SIM1, ATG14, KRT37, FCGR1A, SNRNP35, PGPEP1, BCORL1, AP4M1, ZNF155, KCNIP1, RPL23A, TRPC5, OR1F2P, ZNRF4, TLR4, DUX4L8, WRNIP1, HNF4A, NPY2R, TTLL4,
ZNF222, CABP2, LOC647070, TNFRSF4, WBP4, ARL4D, CYSLTR2, ATP2B3, SQSTM1, BRAP, HECW1, OCLM, SSTR5, DOP1A, VPS33A, IL3, CDKL2, H4C13, SPAG8, ARSD, F2RL3, E2F2, RNF5, RGS6, SEMA3D,
MZF1, KRT8, G6PC2, TRPC7, ZNF696, CPT2, HPS1, ASMT, TBX6, PCDHA10, LIG4, NOVA2, MYT1, ERCC1, FAM90A1, AGGF1, ADCY9, ZNF224, GRIK1, NECTIN2, SIRT4, KDM4A, SPPL2B, PEX5L, GOSR2,
GTF2A1, TUBB7P, ADARB2, LY6G6E, ZKSCAN5, AMELX, TSHZ2, ZNF140, RNF25, OR2H1, EEA1, RUNX1, SPAG11A, ZBTB22, SOCS7, BAIAP2, ZNF112, OR7C1, KCTD17, LRRC42, SMUG1, PRUNE1, DNAJC6, TFIP11, HRH2,
VPS9D1, VPS50, ACTR8, PKDREJ, CDADC1, GRM6, SLC49A3, SAP30L, IFT38, RAB6B, SPIN2A, RAD52, NPY6RP, P2RX3, ANKRD26, ZNF8, CFAP70, RASAL2, RFX3, CLN8, E4F1, MARK4, TAF13, TMEM53, GAB1,
CDH8, CRYBA2, INO80B, PSORS1C1, PAFAH2, IL12RB1, MTMR10, GTPBP10, PI4KB, ZNF821, ZNF385D, NAB2, IL9R, TSR3, SPOCK3, KSR1, ATP11A, THAP3, FAM131B, PRKACG, TXLNG, SYF2, CEACAM4, GRIA4, CPLANE2,
AKAP4, GSTM4, SACK1E, TEC, CDK17, ANKRD55, BLOC1S1, SUGP1, PLAAT2, NTN3, SPATA6, SPACA1, SLC25A30, CLEC16A, OR7E19P, IZUMO4, MAGEB4, LOC100130741, PAK6, CLCN5, ZNF576, ZXDB, ZNF175, ZIC4, PPP6R1,
RIC3, KLHL35, TUSC2, PCYT1B, PCDH11X, SLC34A1, CHP2, CUL9, GON4L, MAPK11, EPHA5, GM2A, ENOX2, B4GALT7, IST1, CASP10, IFNA6, MTARC2, ATPAF2, CADM4, NR2E3, TPT1, SHCBP1L, GDNF, DNAJC28,
ZNF223, LOC100134713, DNAJC4, GPR75, TAS2R14, GRIN2B, RORB, DCLK2, INKA2, BSDC1, RPL37, DGCR6L, SLC12A4, OR2F1, RAB3GAP2, MRTFA, IL17A, SLC24A1, SYT12, ZNF446, PGK2, EFCAB6, PRDM9, TRAPPC6A, DIAPH2-AS1,
RNF185, ACVR1B, LOC646934, KLF17P1, ZNF235, UNC13A, TSFM, LIN37, PRX, HTR7, MCF2, PCDHA3, VRK3, MASP1, RPS6KB1, SLC4A5, PCDHA5, LPAL2, LMBR1L, CYP2A7P1, NR6A1, AGPAT4, ARL15, KIF25-AS1, C3orf36,
TMUB2, CNGB1, PHF24, STAM2, MMP24, RLBP1, IFT54, PHF7, KIAA1654, UNC5C, APC, MAML3, ZNF45, SLC18A3, DOCK5, ANKRD40, PSEN2, KCNA10, EMX1, SPATA31C2, TEDAR, PKD2L2, KCNH1, NRIP2, MRPS31,
TLX2, PVT1, FZR1, CCT8L2, BTRC, DTX2P1-UPK3BP1-PMS2P11, MAX, MAPK8, PRKAA2, ZNF419, TNFAIP1, NDUFAF4, SAMD14, CYTH2, GRIA3, LINC00474, CBLB, CNOT4, USP29, GLP1R, SNX13, CCDC57, ZNF460, DDR1-DT, CPLX2

Down-regulated or lower (300):
ABCB8, ACP1, ADAM19, ADRA1D, ADRB1, ADSL, AMELY, ANAPC1, ANGEL2, ANKRD34C, AOC2, APPL1, AQP7, ARHGAP11A, ASCL2, ASF1B, ATP2A1, ATP6V0A2, AUNIP, BARX2, BASP1, BFSP2, BIRC5, BMP8B, BOP1,
BRCA1, BUB1, C1orf159, C1QL1, CAMSAP1, CATSPERG, CCDC85B, CCDC88C, CCNA2, CCNF, CD8B, CDC25C, CDCA3, CDK1, CDKL5, CELF1, CENPA, CENPF, CENPI, CENPO, CEP250, CHAF1B, CNOT9, CNTLN, COA1,
COL19A1, COLEC10, COPS7B, COX6A2, CRHR2, CSRP3, CSTF2, CUTC, CXCR3, DCAF15, DDX51, DEPDC1, DIO3, DLGAP5, DNAJB12, DNM1, DRD2, E2F1, EEF1AKMT2, EEF1G, EIF2B5, EIPR1, ENDOU, ERCC6L, EXTL1,
EZH2, FAM86C1P, FANCC, FASLG, FBXO40, FCN2, FER1L4, FGD1, FGF16, FGF18, FGF23, FLOT2, FLRT1, FOXA2, FOXB1, FOXJ3, FTSJ1, GJA9, GLE1, GLRA1, GOSR1, GPR107, GPR132, GPR39, GRIP1,
GSN-AS1, GSTT4, GTSE1, H2AC16, H2AC17, H3C1, H4C4, H4C6, HIC1, HJURP, HMGB1, HMMR, HNF1B, HOXB8, HSPA14, HTR6, HTR7P1, HUWE1, ICMT, IDI2-AS1, IHH, IL17RC, IL36A, INCENP, ITSN2,
JPT2, JRK, KCNIP2, KIAA1549L, KIF15, KIF18A, KIF18B, KIF20B, KIF22, KIF24, KIF4A, KIR2DS2, KLK15, KLRG1, KNL1, KRT36, KRT84, KRT8P12, KRTAP1-3, LAG3, LARGE1, LBR, LBX1, LFNG, LHX5,
LIG3, LINC00312, LOC100507424, LOC100507619, LOC157562, LOC729799, LOC730227, LPP, LSM14A, LSM2, MAP3K10, MAP3K9, MAP7D3, MAPKAP1, MBNL1, MBTPS2, MDN1, MFAP3, MIR600HG, MKI67, MLL4, MMP19, MORF4L2, MRPL20, MYL3,
NCAPG, NCBP1, NCOR1, NDC1, NECTIN1, NEIL3, NEK2, NFX1, NIF3L1, NIN, NIPSNAP1, NMRK2, NOL9, NR2F6, NRP2, NTSR2, NUDT7, NUP188, NUP85, NUP88, OR10C1, P2RY10, PADI1, PBRM1, PCDHGA3,
PDE7B, PFN1, PGAM2, PHF2, PHLDB1, PIGO, PIMREG, PKMYT1, PLEKHH3, PLK3, PLK4, POU3F1, PPP1R3A, PPP2R5A, PRDM5, PREX2, PRKCG, PRKY, PRSS53, PSMB6, PTPA, PTPRJ, PTTG3P, PUF60, PUS1,
QPCTL, R3HDM1, RAB3D, RAD51, RAD51B, RBL1, RDH16, RGS11, RNASEH1, RNASEH2A, ROBO4, ROS1, RPA1, RPL21, RPL22, RPS27, RPS29, RPS6, RPSA, RRP9, RS1, SEPTIN7, SHH, SIM2, SKA1,
SKP2, SLC19A1, SLC25A42, SLC4A7, SLC9A7, SNRNP200, SNRNP40, SORBS1, SOX14, SPAG5, SPDL1, SRC, ST20, ST7L, STAG1, SUV39H1, SYNCRIP, SYNPO2L, TAF9B, TAS2R7, TCP10L3, TEF, TFDP3, THOC5, TMEM97,
TMF1, TMPO, TNK2, TOP3A, TPX2, TRA2B, TRAF2, TRAIP, TRIM3, TROAP, TTC21B, TTK, UBA3, UBE2C, UCP3, USP34, VIPR2, YKT6, YWHAQ, YY2, ZBTB32, ZBTB48, ZFY, ZNF197, ZNF771
